Gene list: ABCG1
Organism: Homo sapiens
Source: Harmonizome dataset CM4AI KOLF21J CRISPRi Gene Perturbation Atlas
Set type: gene perturbation
Association: gene-gene perturbation associations by differential expression of gene A following perturbation of gene B
Measurement: gene expression by RNA-seq
ATP-binding cassette, sub-family G (WHITE), member 1. The protein encoded by this gene is a member of the superfamily of ATP-binding cassette (ABC) transporters. ABC proteins transport various molecules across extra- and intra-cellular membranes. ABC genes are divided into seven distinct subfamilies (ABC1, MDR/TAP, MRP, ALD, OABP, GCN20, White). This protein is a member of the White subfamily. It is involved in macrophage cholesterol and phospholipids transport, and may regulate cellular lipid homeostasis in other cell types. Six alternative splice variants have been identified. [provided by RefSeq, Jul 2008] (NCBI Entrez Gene Database, 9619)

Increased expression (242):
VAV1, GPR20, UNC45B, LGALS2, TBX1, LRRC39, FAM221B, CLEC19A, ATOH1, ITGB3BP, BARX1, S100A5, CLEC4G, C2CD4B, RHCG, B4GALNT2, QNG1, ZNF835, CTXND1, RNASEL, KCNK4, SERPINB8, TM4SF1, OR2V2, GFI1,
GCKR, TNFRSF9, ABCG4, SIGLEC7, TRPV3, CCL5, AVPR2, PAX6, GJB3, PAX8, PCDH8, F2, TMEM89, RPEL1, NMUR1, STEAP4, GAD2, NR4A3, FGF6, CCDC83, PCDHGA11, MEIG1, ATP1A4, MRC1, TCP11,
NUDT18, LONRF3, FOXJ1, LRRC63, ATOH7, MPL, SMAD4, PODN, ADAMTSL4-AS2, FOXN4, TBC1D3L, C1QTNF9B, ABCC12, ABCA9, HSPA12B, GDF9, SPMAP1, UTS2, PKD2L1, GPR33, CIMAP1B, MINDY4B, POU2AF2, ARMH2, HJV,
MYOCOS, IRAG2, DEFB108B, HBG1, S100B, HPR, CCR6, CD1D, PPBP, TMEM176A, TXNDC2, TSGA13, CELA3B, GPR151, HES4, CCNB3, CTRC, ZNF503, DEFB1, TLE6, ARL5C, MAP1LC3C, ATP13A4, TBX20, TMPRSS11F,
IL11RA, NKAPL, SIRPB1, TIGIT, EHF, S100A14, GCOM1, GLOD5, CDHR5, KLF2, KAZALD1, PKDREJ, DNAH12, OR56A3, RGS11, PCDHGB4, OAZ3, LRRC46, GFI1B, KCNK3, KRTAP5-11, SYPL2, CT55, CD244, MAB21L3,
EVPLL, UTS2R, NCR3, CTRB1, NKX6-1, KCNA5, LAMB4, EOMES, GOLGA8H, LRRC15, SIRPG, KLK7, HCK, ISL1, ZNF132, GRIN3B, SIAH3, RAB40AL, TTC16, CDRT15L2, LRRC24, SLITRK1, TBC1D28, CEACAM20, NLRP9,
AOC1, ADAM29, WNT5A, FUT3, OR56B1, TRPM5, SLCO1C1, CEACAM21, FOXP3, ZPLD1, BIN2, ZC3H11B, MMP12, SERPINC1, FAM25A, CALML6, ACSM5, TRAF3IP3, TAS2R42, SERPIND1, FES, CHMP2A, TEDC2, ZNF160, MTFR1,
CAV1, C16orf95, LGALS8, TENT5D, PTPRM, RAB3IP, ASB18, HAAO, CPVL, ANKRD26, ZNF264, C17orf67, TAX1BP1, AGTPBP1, ROBO2, POM121, C1orf50, SMARCD1, RBM15, USP54, NT5DC4, DOC2A, FAM241A, RBM4B, DAPL1,
IGSF22, GXYLT2, HLA-DMB, NFIX, WDR72, SP140, ZNF324B, SLC8A3, IGSF9, AGTRAP, BID, LAP3, EVPL, ARL11, FN3K, VANGL1, ZSCAN5A, RNF169, FABP6, KDM5B, UPF2, POLA2, EXOSC2, PDS5B, GAREM1,
R3HCC1, KANSL3, RFFL, MEGF9, TMED2, SLC29A4, GSTA4, RAB9B, NKAIN1, C21orf91, DTX3L, ZNF804A, ZNF45, SUSD1, AP3S1, CFL2, TRAF3

Decreased expression (126):
FBLN7, DEGS2, CIITA, PGLYRP1, FAM110B, APLN, C6orf58, TUBB1, ABCG8, CCL27, NTSR1, INSYN1, EMCN, TMEM238L, TNNI1, CYP2E1, CPHXL2, CFAP65, AANAT, SLC2A5, SYT15, POU2F3, PDE1B, CXCL14, ZNF98,
SCARA5, SYCP1, HSPA1L, SPINK9, MYH7B, CFAP126, KLHDC1, LRRN4, SLC25A34, PHGR1, DMRT1, MZB1, EGR2, FAM24B, SCO2, ICAM1, COL16A1, MAP2K2, EIF3G, ASB7, NSMAF, BTAF1, DBNDD2, ESYT1, C1orf122,
FADS2, DNAH14, RAD54B, TSHZ3, MCMBP, NT5C3A, VPS39, ID3, EMP3, SLC44A2, C19orf73, PKLR, CBX3, MSH2, FARP2, AATF, WDR77, FAM194C, CHAF1A, SLC17A6, TRPA1, EFEMP2, CDHR4, BCL3, FAM168A,
PARL, MAGIX, PARP15, COL9A2, DDX25, FGFR4, IL2RB, PLK3, FBXO32, PLAGL2, HMGB3, CDCA3, XBP1, AEBP1, XRCC3, ALKBH8, PUS7L, C6orf118, APLP1, PTPRB, CBS, KIAA1671, ZNF519, PLCXD1, BTG1,
SRSF2, TSLIG3A, CDH2, HES6, JUNB, MGAT3, TEX2, CPXM1, ABCD1, ADAMTS13, VTI1B, KCTD15, MAL2, SLC38A4, MZT2A, ABCG1, ZNF669, EXOSC3, KLHL4, PHGDH, DIP2C, CLDN3, COX10, CUL9, MED8,
RPL6
